# AUTS2

Organism: Homo sapiens
Source: Harmonizome dataset LINCS L1000 CMAP CRISPR Knockout Consensus Signatures
Set type: gene perturbation
Association: gene-gene associations by differential expression of gene A following perturbation of gene B
Measurement: gene expression by L1000 assay

autism susceptibility candidate 2. This gene has been implicated in neurodevelopment and as a candidate gene for numerous neurological disorders, including autism spectrum disorders, intellectual disability, and developmental delay. Mutations in this gene have also been associated with non-neurological disorders, such as acute lymphoblastic leukemia, aging of the skin, early-onset androgenetic alopecia, and certain cancers. Alternative splicing results in multiple transcript variants encoding different isoforms. [provided by RefSeq, May 2014] (NCBI Entrez Gene Database, 26053)

Increased expression (250):
HSPB1, DNAJA3, TM4SF1, SAT1, CXCL10, NUDT9, CHIC2, GJA1, IDO1, PTGS2, GPRC5A, LMO3, CLU, PRSS21, ATF3, TNFSF10, SIK1, CXCL13, AGTR1, RHOB, TCIM, PXDC1, KLF9, EFNB2, CAMK2N1,
DKK1, JUNB, TFPI, KRT6A, IFI44L, LYRM4, KRT17, PDGFC, DEPP1, ACKR3, LIMS1, CADM1, NUPR1, CNTN1, NAB1, LOX, AK4, S100A9, TNNT1, S100A7, IFIT1, CLEC2B, TIMM22, PON2, ARPP19,
HSPA1A, TUBB2A, ABLIM1, SERPINB2, ATP2B4, TSC22D1, RND3, H2BC5, CXCL9, AKR1C2, NEDD9, FOSB, H1-2, TPD52L1, ISG15, CD59, VWF, DMD, ITGAV, GPRC5B, ABCG1, DRC9, RBKS, GBP1, ATP9A,
MCTP1, FTH1, TMEM45A, MMP1, FOXO1, HLA-DMB, CD34, RNASE1, CITED2, GADD45B, AQP1, CD69, NXN, ABCC1, VSIG4, IFI44, TUFT1, MTUS1, CRYAB, SPOCK1, PALMD, PEG10, ROBO1, KRT16, DNAJB2,
AHNAK2, TUBA4A, DUSP1, HSPA6, H2AC8, NR4A2, AXL, ZBTB38, FZD6, CXCL11, BASP1, AKAP12, SPRR1B, PIGP, PDSS2, TSC22D2, GRIA2, PRAME, PDLIM1, SLPI, TSPAN13, ADM, RRAS, GBP2, HERC6,
NFAT5, ALDH1A1, MBNL2, CYBRD1, AIM2, PPL, KLF2, KLHL24, CAV2, SPARCL1, ANXA1, MRPS16, MTF2, BBX, LYPD3, CYB5R1, SIGLEC15, C1QA, RHOBTB3, GARS1, ST13, HSPH1, VEGFC, TBC1D9, HSPG2,
ST3GAL5, AKR1C1, XIC, BAZ2B, SDC4, PIR, KRT6B, MT1G, PEG3, FN1, ANXA3, PPP1R15A, ARAP2, FSCN1, STOM, FAM114A1, NCOA3, CPA4, PNRC1, MAP4K4, NFKB1, RASIP1, BIRC3, BDH2, EMX2,
PLOD2, NDUFB5, BTN3A3, IFIT3, IL1RN, COX7A2L, SELE, IER5, DSC2, MYO1C, HEY1, IGF2BP3, YIF1A, DRG1, IFI27, DST, CP, TRIM29, MAFF, GPM6B, PPP2CB, LMNA, CHN1, COBLL1, DLX2,
ASXL2, SCEL, TTC17, TOB2, CAV1, SEC31A, ELL2, AKR1B10, RAB11FIP2, THBD, GALNT1, PRRC1, FERMT2, MYO6, UBAP2, MYL6B, CLCA2, VAMP5, AVPI1, AKR1C3, IL18, SULT1C2, TNFAIP1, LAPTM4B, KYNU,
PPP1R11, EFNA1, LOXL2, GRB7, SEMA6A, MBOAT7, NNMT, SEC24A, ARHGAP29, CAPN3, INPP4B, FABP4, NRN1, LRRC17, EMC3, ACOT9, CD83, PSMA5, FOSL2, KRT10, VGLL4, CLIC2, OAS1, CCNG2, MAP1LC3B

Decreased expression (250):
ADO, OLFM4, XPO7, RPS4Y1, KRT19, TXLNA, CD320, ALDH2, SPINK1, S100A4, PTN, ANPEP, LGALS4, PRDX2, TSPAN8, EGR2, WASHC4, CEBPA, CALCA, ITM2C, SCG5, TFF3, ACAT2, EEF1A2, SORL1,
LCN2, CYBA, CDC20, NELL2, RAB25, MYBL1, LAMP5, LGR5, IPO13, TMEM255A, CTSZ, PTPRE, SERINC5, JCHAIN, BHLHE41, HMGB3, CASP2, RUNX3, SERPINF1, CNIH3, COL6A2, CDH11, TESC, HOXB6, UCHL1,
COL14A1, RAMP1, TTC39A, TMEM176B, S100A11, CMAS, POSTN, CXCL14, CTPS1, FCGBP, GAS1, ISYNA1, HAS2, OGT, KRT8, CFD, CXCL12, CYFIP2, TNS1, MFAP4, ITGB2, TMEM158, NCAPD3, HLA-DQA1, TRPM4,
PKP2, HDAC1, BMP4, CCR2, EIF1AY, SLC30A1, PRKDC, SIGIRR, SFRP4, CEACAM7, PNMA8A, RARRES2, LMNB2, KDM5D, LAT2, PTCH1, SCGB1D2, PCNX4, TIGAR, NLGN4X, SLC27A6, SORD, FNBP1, BAHCC1, TARP,
PRKCA, ASRGL1, SEL1L3, XK, NKG7, NR2F1, ISL1, SUCLG2, ID2, DDX39A, CCND1, RBM38, SELENBP1, STK10, FAR2, MEN1, IGFBP2, PLCL2, KPNA2, GOLGA8H, MUC5B, MYH11, CDH1, LEFTY1, SCNN1A,
CLEC11A, FECH, HIP1, REG1A, RBM47, ACSL5, SYNE3, ZNF22, GNLY, GAL, SPOCK2, MMP7, ITGA4, BEX1, PARPBP, SPRED2, DBF4, GREB1, DEFA5, HNRNPA2B1, TIMELESS, TMPRSS4, TLR4, IGFBP6, PRKCB,
KCTD12, NBEAL2, INAVA, LMNB1, SLC20A1, LSAMP, ALAS2, TRIP13, STAT3, ARID1A, SLC5A6, FERMT1, ERBB3, ST14, GSTT1, NXPE3, MKI67, MUC2, TFF1, WT1, PRF1, C9orf78, DMTN, VIM, AVL9,
KCNQ2, MYB, OAT, SLC38A1, APLP2, FAM120A, ALDH1A2, CD1E, NEO1, PTGIS, TMEM70, MAZ, REG1B, SULF1, TMC6, CKAP2, LGALS3, SH2B3, NPRL2, LSM5, MATN2, WFDC2, CD177, SRSF1, KLK11,
RAB40B, BGN, EPB42, HNRNPAB, ME3, IRAK1, HNRNPL, COPS7A, HSPA13, ABCB1, ARHGAP19, KANK2, TIMM17B, TAF5, DZIP1, DACT1, NKX2-2, CHI3L1, MICALL2, PCDH8, TYROBP, MZB1, FEN1, PLAAT3, AGTPBP1,
CD8A, FAM168A, SLC26A6, DEFA6, TADA2A, NELL1, PDGFRL, SLC7A5, AURKB, LRFN4, SGCG, NEK2, PLCL1, SLC1A1, EFHD2, PIMREG, ADGRG2, DDX11, ZDHHC6, PTP4A2, ADGRA2, RUBCNL, COL16A1, MDFIC, CALCB

Link: https://ncbi.nlm.nih.gov/gene/26053
